Organism: Homo sapiens
Source: Harmonizome dataset Tahoe Therapeutics Tahoe 100M Perturbation Atlas
Set type: drug perturbation
Association: gene-drug perturbation associations by differential expression of gene following drug perturbation
Measurement: gene expression by RNA-seq

Increased expression (100):
AKAP12 VCL RPS3 HSP90AB1 APLP2 EGR1 HNRNPA2B1 CENPF NPM1 PPP3CA HSPA9 GARS1 JUN ZFP36 SFTPA2 RPS2 BRD2 RPS12 KTN1 SERPINE1 UACA EIF3A PTMA RPS8 MCL1
VMP1 HSP90AA1 EPRS1 MSN PLOD2 MYH9 MAP1B TAPBP HDAC9 GOLGB1 SRRM2 ASPH ANKRD11 LOC102724023 SCD MKI67 MT2A DNAJC5 RPS6 SLC7A11 RPL37A SET SAMD4B MYO1E HSPA8
LUC7L3 HNRNPC PCBP2 TPM3 EIF4G2 TPR P4HA1 HNRNPU SQSTM1 RPL26 STAT1 PPP1R15A DST B2M KIF5B MTHFD2 ERRFI1 CARS1 SYNE2 BNIP3 CALM1 TOP2A CA8 YBX1 ZNF146
TMBIM6 PRPF40A RACK1 ACTR3 EIF4A2 TRIP12 NAP1L1 ASNS FTL INTS6 BRD4 EIF1 SUPT5H LARS1 ARL6IP1 ZSWIM6 YARS1 RPL35A SLK LRRFIP1 HADHA CALM2 ATRX ATF3 VEGFA

Decreased expression (100):
RPS16, ACTN4, CD44, SEMA4B, SMAD3, TRIO, WWTR1, TMEM123, AFAP1, VIM, GAPDH, AHNAK, TBC1D8, TMSB10, SLC35F3, ELL2, KCNMA1, HSPA5, TM4SF1, PLEKHG2, MYOF, CRIM1, CTSD, CARD18, UBASH3B,
EEPD1, MBNL2, COL18A1, HSPG2, RPS24, MED13L, CD109, ANXA2, ADGRG6, PDE10A, BIRC6, PHLDA1, SBF2, FRMD5, YWHAQ, PSMC4, ETS2, ABCC1, YWHAZ, ATP13A3, GRK5, PYGB, SSH1, RPLP1, EGFR,
ITGA3, GPRC5A, IRAK2, TUBB, NPAS2, RAP1B, RERE, LOC112694756, ATG7, PRSS23, CDCP1, AVL9, HNRNPL, UGCG, RHPN2, HM13, BMERB1, SLC25A37, RIPK4, THSD4, NT5E, F2RL1, DPY19L1, EPAS1, GNAS,
SEMA3C, FNDC3B, SPATS2L, ZNF331, SEPTIN9, CD55, P4HB, MYO10, ICAM1, HIVEP3, FHL2, PERP, BSG, EIF3K, FKBP10, DGKD, PAK4, HPCAL1, CDC42SE2, STAT5B, RASAL2, EFNA5, NFE2L2, PITPNC1, RPL27A

Gene set: Goserelin (acetate)_PANC-1
Goserelin (acetate) perturbation in PANC-1 cell line (Tahoe Therapeutics)
